# Increased resistance to drug in MV4-11, Dinaciclib 10 nM

Organism: Homo sapiens
Source: BioGRID ORCS
Library: Brunello (human) (CRISPRn, knockout, Cas9)
Format: Pool, positive selection
Genes scored: 19965
Analysis: MaGeCK
Hit criterion: Score.2 (p-Value) < 0.1 AND Score.4 (sgRNA number) > 3.0
Study: Vervoort SJ (2021), PMID 34004147

KO of the hit gene results in increased proliferation in the presence of the CDK9 inhibitor Dinaciclib

Hits (59):
- XPR1 (xenotropic and polytropic retrovirus receptor 1): MAGeCK pos score 5.18e-08
- INTS6 (integrator complex subunit 6): MAGeCK pos score 1.9e-07
- UBE2G1 (ubiquitin conjugating enzyme E2 G1): MAGeCK pos score 3.5e-05
- KIDINS220 (kinase D interacting substrate 220): MAGeCK pos score 3.84e-05
- PRKAG1 (protein kinase AMP-activated non-catalytic subunit gamma 1): MAGeCK pos score 4.34e-05
- USP24 (ubiquitin specific peptidase 24): MAGeCK pos score 4.77e-05
- RSAD1 (radical S-adenosyl methionine domain containing 1): MAGeCK pos score 7.34e-05
- RNF6 (ring finger protein 6): MAGeCK pos score 8.26e-05
- TRPC1 (transient receptor potential cation channel subfamily C member 1): MAGeCK pos score 9.62e-05
- SNX25 (sorting nexin 25): MAGeCK pos score 0.000173
- SLC2A11 (solute carrier family 2 member 11): MAGeCK pos score 0.000186
- LUC7L2 (LUC7 like 2, pre-mRNA splicing factor): MAGeCK pos score 0.000203
- TMED10 (transmembrane p24 trafficking protein 10): MAGeCK pos score 0.000236
- GREM1 (gremlin 1, DAN family BMP antagonist): MAGeCK pos score 0.000271
- ADAMTS10 (ADAM metallopeptidase with thrombospondin type 1 motif 10): MAGeCK pos score 0.000274
- PREPL (prolyl endopeptidase like): MAGeCK pos score 0.000285
- BTBD6 (BTB domain containing 6): MAGeCK pos score 0.000336
- KMT2C (lysine methyltransferase 2C): MAGeCK pos score 0.000374
- PPP2R2A (protein phosphatase 2 regulatory subunit Balpha): MAGeCK pos score 0.000502
- CMTM2 (CKLF like MARVEL transmembrane domain containing 2): MAGeCK pos score 0.000646
- TIFAB (TIFA inhibitor): MAGeCK pos score 0.000653
- RALGDS (ral guanine nucleotide dissociation stimulator): MAGeCK pos score 0.000717
- ZNF30 (zinc finger protein 30): MAGeCK pos score 0.000732
- WT1 (WT1 transcription factor): MAGeCK pos score 0.000746
- EPHA4 (EPH receptor A4): MAGeCK pos score 0.000757
- ZIC3 (Zic family zinc finger 3): MAGeCK pos score 0.000778
- GRAMD1A (GRAM domain containing 1A): MAGeCK pos score 0.00104
- SERINC1 (serine incorporator 1): MAGeCK pos score 0.00104
- WFDC11 (WAP four-disulfide core domain 11): MAGeCK pos score 0.00109
- ARHGEF3 (Rho guanine nucleotide exchange factor 3): MAGeCK pos score 0.00111
- GOT1L1 (glutamic-oxaloacetic transaminase 1 like 1): MAGeCK pos score 0.00111
- SPAG7 (sperm associated antigen 7): MAGeCK pos score 0.00114
- RPS6KB1 (ribosomal protein S6 kinase B1): MAGeCK pos score 0.0012
- WRN (WRN RecQ like helicase): MAGeCK pos score 0.00128
- PHOX2B (paired like homeobox 2B): MAGeCK pos score 0.00136
- RIOX1 (ribosomal oxygenase 1): MAGeCK pos score 0.00149
- PSD4 (pleckstrin and Sec7 domain containing 4): MAGeCK pos score 0.00151
- MAGEH1 (MAGE family member H1): MAGeCK pos score 0.00154
- TRIM26 (tripartite motif containing 26): MAGeCK pos score 0.00162
- RWDD2B (RWD domain containing 2B): MAGeCK pos score 0.00165
- CUL1 (cullin 1): MAGeCK pos score 0.00166
- STAG2 (STAG2 cohesin complex component): MAGeCK pos score 0.0017
- TARBP2 (TARBP2 subunit of RISC loading complex): MAGeCK pos score 0.00178
- SCN11A (sodium voltage-gated channel alpha subunit 11): MAGeCK pos score 0.0018
- SLC15A1 (solute carrier family 15 member 1): MAGeCK pos score 0.00187
- EI24 (EI24 autophagy associated transmembrane protein): MAGeCK pos score 0.00209
- VEZF1 (vascular endothelial zinc finger 1): MAGeCK pos score 0.00216
- DDA1 (DET1 and DDB1 associated 1): MAGeCK pos score 0.00217
- PHLDB1 (pleckstrin homology like domain family B member 1): MAGeCK pos score 0.00239
- YWHAE (tyrosine 3-monooxygenase/tryptophan 5-monooxygenase activation protein epsilon): MAGeCK pos score 0.00241
- RBMXL3 (RBMX like 3): MAGeCK pos score 0.00249
- AGBL4 (AGBL carboxypeptidase 4): MAGeCK pos score 0.00259
- BTAF1 (B-TFIID TATA-box binding protein associated factor 1): MAGeCK pos score 0.00285
- GNG2 (G protein subunit gamma 2): MAGeCK pos score 0.00288
- NMRK1 (nicotinamide riboside kinase 1): MAGeCK pos score 0.00289
- PLET1 (placenta expressed transcript 1): MAGeCK pos score 0.00289
- LINC03034 (long independently transcribed non-coding RNA 3034): MAGeCK pos score 0.0031
- RIPPLY1 (ripply transcriptional repressor 1): MAGeCK pos score 0.00316
- ZXDC (ZXD family zinc finger C): MAGeCK pos score 0.00322

Cells: MV4-11 (Acute Myeloid Leukemia Cell Line)
Setup: Drug Exposure, 21 Days, Dinaciclib 10 nM
Phenotype: response to chemicals
